# BRD-K75900905

Organism: Homo sapiens
Source: Harmonizome dataset LINCS L1000 CMAP Chemical Perturbation Consensus Signatures
Set type: small molecule perturbation
Association: gene-small molecule associations by differential expression of gene following small molecule perturbation
Measurement: gene expression by L1000 assay

Increased expression (30):
- PLCB3 (phospholipase C beta 3)
- FGFR2 (fibroblast growth factor receptor 2)
- STAT5B (signal transducer and activator of transcription 5B)
- CLPX (caseinolytic mitochondrial matrix peptidase chaperone subunit X)
- AVPR1B (arginine vasopressin receptor 1B)
- CD93 (CD93 molecule)
- CFAP45 (cilia and flagella associated protein 45)
- KIAA1614 (KIAA1614)
- DDX1 (DEAD-box helicase 1)
- STX18 (syntaxin 18)
- TEK (TEK receptor tyrosine kinase)
- SHC3 (SHC adaptor protein 3)
- HOMER2 (homer scaffold protein 2)
- KCNH4 (potassium voltage-gated channel subfamily H member 4)
- ROBO4 (roundabout guidance receptor 4)
- ZEB1 (zinc finger E-box binding homeobox 1)
- DYNC2I1 (dynein 2 intermediate chain 1)
- CD14 (CD14 molecule)
- VSIG4 (V-set and immunoglobulin domain containing 4)
- MGLL (monoglyceride lipase)
- ENO1 (enolase 1)
- ASRGL1 (asparaginase and isoaspartyl peptidase 1)
- PTCH2 (patched 2)
- IFRD2 (interferon related developmental regulator 2)
- EPN2 (epsin 2)
- SPEF1 (sperm flagellar and cilia associated 1)
- FNDC11 (fibronectin type III domain containing 11)
- EFCAB6 (EF-hand calcium binding domain 6)
- RESF1 (retroelement silencing factor 1)
- GCNT3 (glucosaminyl (N-acetyl) transferase 3, mucin type)

Decreased expression (57):
- CSRP1 (cysteine and glycine rich protein 1)
- OR2W1 (olfactory receptor family 2 subfamily W member 1)
- FAM13C (family with sequence similarity 13 member C)
- MAPKAPK3 (MAPK activated protein kinase 3)
- EXOC6B (exocyst complex component 6B)
- RAVER2 (ribonucleoprotein, PTB binding 2)
- RAD21L1 (RAD21 cohesin complex component like 1)
- MT2A (metallothionein 2A)
- ATMIN (ATM interactor)
- DNAJB1 (DnaJ heat shock protein family (Hsp40) member B1)
- GUCY1B2 (guanylate cyclase 1 soluble subunit beta 2 (pseudogene))
- KRTAP9-9 (keratin associated protein 9-9)
- STAMBPL1 (STAM binding protein like 1)
- CYP27B1 (cytochrome P450 family 27 subfamily B member 1)
- KIR3DL1 (killer cell immunoglobulin like receptor, three Ig domains and long cytoplasmic tail 1)
- PAPOLB (poly(A) polymerase beta)
- DHFRP3 (dihydrofolate reductase pseudogene 3)
- ASMTL-AS1 (ASMTL antisense RNA 1)
- SPICE1 (spindle and centriole associated protein 1)
- CCNJ (cyclin J)
- NOX3 (NADPH oxidase 3)
- MTMR8 (myotubularin related protein 8)
- TAAR3P (trace amine associated receptor 3, pseudogene)
- CDH8 (cadherin 8)
- SLC5A12 (solute carrier family 5 member 12)
- TAS2R4 (taste 2 receptor member 4)
- PPP1R3A (protein phosphatase 1 regulatory subunit 3A)
- KLHL27 (kelch like family member 27)
- OR10H3 (olfactory receptor family 10 subfamily H member 3)
- PKD2L2 (polycystin 2 like 2, transient receptor potential cation channel)
- PCDHGB6 (protocadherin gamma subfamily B, 6)
- MSH4 (mutS homolog 4)
- LRRC31 (leucine rich repeat containing 31)
- KRT35 (keratin 35)
- CLN5 (CLN5 lysosomal BMP synthase)
- RAB29 (RAB29, member RAS oncogene family)
- PHF14 (PHD finger protein 14)
- ADAM3A (ADAM metallopeptidase domain 3A (pseudogene))
- FSHR (follicle stimulating hormone receptor)
- RPE65 (retinoid isomerohydrolase RPE65)
- ANKRD36BP2 (ankyrin repeat domain 36B pseudogene 2)
- KLHL36 (kelch like family member 36)
- PMS2P4 (PMS1 homolog 2, mismatch repair system component pseudogene 4)
- C1orf50 (chromosome 1 open reading frame 50)
- SYT11 (synaptotagmin 11)
- STEEP1 (STING1 ER exit protein 1)
- PLSCR3 (phospholipid scramblase 3)
- TAS2R13 (taste 2 receptor member 13)
- IFNA1 (interferon alpha 1)
- HNRNPA3P1 (heterogeneous nuclear ribonucleoprotein A3 pseudogene 1)
- MTRF1L (mitochondrial translation release factor 1 like)
- FBXO4 (F-box protein 4)
- FBXO11 (F-box protein 11)
- OR2F2 (olfactory receptor family 2 subfamily F member 2)
- SPATA2 (spermatogenesis associated 2)
- TEX41 (testis expressed 41)
- ZNF623 (zinc finger protein 623)
